Organism: Mus musculus
Source: Enrichr library Aging Perturbations from GEO
Set type: genes differentially expressed between older and younger samples
Resource: http://www.ncbi.nlm.nih.gov/geo/

Up-regulated or higher (372):
Mark3, Ubp1, Apoe, Rev3l, Cog6, Rtn4, Mef2d, Atp9a, Rps3a1, Numa1, Slc12a2, Pfn2, Acadm, Psat1, Sod1, Ddx3x, Bin1, Pja1, Sumo3, Hk1, Pcbp1, Jarid2, Rcn2, Cirbp, Etnk1,
Gpm6b, Usp2, Rps5, Septin7, Clcn3, Clk1, Zranb2, Srebf1, Add1, Mthfd2, Lrba, Tm7sf3, Ndn, Syt1, Pum2, Ankrd33b, Rap1gds1, Rnf145, Mprip, Pla2r1, Ogt, Sptbn1, Cacna2d3, Napa, Btf3, 2410018L13Rik,
Rora, Ca2, GM20341, Tmx1, Scd2, Amd2, Kmt2e, Arfgef1, Abcg1, Srsf11, Eif2s3x, Pdcd4, Ctsf, Rbbp4, Pea15a, Myl12a, Ddit3, Cryaa, Fkbp1a, Pla2g7, H2ac6, Crlf3, Bub3, Gm10221, Gm9292,
Tsc22d1, H2-K1, H3f3a, Aplp2, BC094435, Trappc2l, Dld, Laptm4a, Erdr1x, Pex2, Actr3, Slc2a1, Map4, Oga, Anapc5, Rpl36, Akirin2, Lmo4, Serpini1, Ezh1, Jagn1, Gnai2, Dlg1, Gm11847, Mff,
Laptm4b, Rbbp7, Arl1, Ndufb3, Ldhb, Ndufa2, Hycc2, Rmnd5a, Tle4, Tram1, Nucleolin, Cpe, Trafd1, Psmc6, Zfp125, Mxi1, Hif1a, Pygm, Chd4, Ndfip1, Pabpn1, Vopp1, Cdh2, Rps17, Ap3d1,
Rps23, Ppp2r5a, Ubl3, Ddx5, Wdr6, Herpud1, Styx, Cdipt, Cd47, Cpt1a, Nudt4, Syp, Ergic3, Snx10, Capza2, Uhmk1, Pde1b, Srrt, Ilf3, Tubg1, Atp11a, Scg2, Srsf6, Maea, Unc50,
Eif3c, Tspyl4, Pitpnm1, Ran, H2-D1, Rars2, Rps27rt, Rps27a, Lin7c, Eif4g3, Rogdi, Prkacb, Tpd52, LOC674800, Dkk3, Ppp2r5c, Son, Ubqln2, Eif3g, Cdc42ep4, Mecp2, Vmp1, Pisd, Cdc50a, Cul3,
Stmn1, Scg5, Amy1, Rpl37, Rpl8, Tkt, Kdm6a, Elob, Pgam1, Neurod4, Timp3, Snrpe, Tef, Ubap1, Zfp385a, Nherf1, Igf1r, Atp6ap2, Ctbp2, Ubc, Akap12, Alg2, Zfand5, Rprd1a, Hnrnph3,
Lats2, Atp6v1g1, H2az1, Nptn, Itpk1, Gdi1, Slc4a3, Fkbp8, Rlbp1, Rpl21, Arglu1, Kmt2a, Atp5c1-ps, Tra2b, Ufd1, Gtf2a1, Leng8, Nsg2, Qdpr, GM19558, Gabrr2, Adgrl1, Akr1a1, Trim28, Arl6,
Tjp1, Selenof, Usp48, Pcnp, U2af1, Puf60, Camsap1, Eno2, Ist1, Ackr1, Guca1a, Hspa8, Strn3, Ei24, Pnrc1, Tob1, Wbp2, Gad1, Hprt1, Rpa1, Psma3, Slc23a2, Zfp740, Slc38a2, Ptp4a2,
Rbx1, Map7, Arxes2, Mtss2, Pacsin1, Zfand6, Rpl6, Hnrnpm, Zfp644, Vamp2, Slc6a9, Lpcat1, Crebbp, Ube2g1, BC026585, Slc3a2, Rab2a, Xpr1, Hnrnph1, Epb41l2, Eif1, Jund, Meg3, Nbr1, Prepl,
Anapc4, Myef2, Prnp, Sptan1, Sumo1, Fnbp4, Cox6a1, Cd164, Usp21, Slc6a1, Ehmt2, Ltap1, Rps2, Cav1, Hnrnpk, Rad21, Fam120a, Dnaaf10, Agpat5, Fth1, Pcdhga10, H3f3b, Trir, Maged1, Atp5if1,
Rere, Aqp4, Arl6ip1, Ckb, Mt1, Bzw2, Naca, Cst3, Rpl5, Stard7, Ptp4a1, Mrfap1, Lsm14a, Morf4l1, Gm4983, Tmsb4x, Acly, Itm2b, Atp5f1a, Clu, Itm2c, Tmem230, Rab5a, Ftl1-ps2, Slc6a6,
Atp6v1d, Slmap, Celf4, Fyttd1, Gnb5, Pdha1, Dnm1, Oat, Phb2, Cd59a, Ncdn, Rpl34, Tubb4a, Prpsap2, Gng5, Atp5pf, Hnrnpdl, Osbpl1a, Arf4, Ppp1cc, Isca1, Cadps, Eno1b, Safb, Gpi1,
Rbm18, Prdx6, Cyth2, Camk2b, Nlk, Epc1, Sgk1, Srsf5, Selenot, Npc1, Bsg, Cbx3, Smarca4, Snrpb, Cdr2, Arf1, Rps26, Rbm3, Calm1, Prps1l3, Vcp

Down-regulated or lower (228):
1810009A15Rik 2510022D24Rik 5031439G07Rik Abca4 Abhd16a Acrbp Actb Actg1 Adam15 Adora2a Agpat3 Alg3 Ankzf1 Ap2a2 Arl2bp Arl3 Arl6ip5 Arpc1a Atp1b2 Atp5mc2 Atp6v0b Azgp1 BC017643 Bcat1 Bdkrb1
Btbd17 Btg2 C78228 C78893 Hpca Calb2 Ccdc28b Cct2 Cdc16 Cdk2ap2 Cdt1 Cfap68 Cish Clip1 Cmtm7 Col9a3 Comtd1 Cops9 Cox6b2 Coxfa4 Crx Csad Csde1 Csf3 Csk
D18ERTD232E Dalrd3 Ddx27 Desi1 Dlg4 Drd4 Dync1i1 Dynlt1a Eef1a1 Eif2s3y Eif4a2 Esrra Exosc8 Faah Fastk Fcgbp Flnb Foxl1 Gaa Gabarapl1 Gapdh Gga1 Gm10845 Gm15772 Gnao1
Gnas Gnl1 Gpcpd1 Gpsm3 Grin2c Gstp1 Guk1 Hmgn1 Hmox1 Hnf1a Hsp90b1 Hspa4l Hsph1 Htra2 Igkv4-91 Ikzf4 Impdh1 Inppl1 Kcnb1 Kcnma1 Kcnn4 Kif3b Ldha Llgl1 Llgl2
Ltbp3 Maged2 Med27 Mfge8 Mlx Mpp7 Mrm3 Myl12b Mylk Ncam1 Ndufa8 Ndufv1 Nppa Sf1 Ola1 Opn1mw Opn1sw P2rx7 Pak4 Pam16 Pax6 Pcbp2 Pcbp4 Pcdha12 Pdc
Pdcl3 Pde6a Pde6g Pef1 Pgk1 Phxr5 Pigr Pitx3 Pkm Pkp2 Pla2g4f Plk3 Polr2a Polr2m Ppib Ppl Ppp2r2b Ppp6r3 Proc Prom1 Prss32 Psg19 Psmd9 Ptms Ptp4a3
Ptprcap Ptprn Rabac1 Rac2 Rack1 Raly Ranbp1 Rbck1 Reep6 Rela Rnf167 Rnf220 Rnf26 Rpl18 Rpl23a Rpl32 Rpl36a-ps2 Rpl41 Rplp0 Rplp1 Rps16-ps2 Rps27l Rps3 Rps6 Sap30l
Scarb1 Sec11c Sec14l2 Serpina6 Sgta Skic2 Slc22a12 Slc2a5 Slc30a3 Smdt1 Smpd1 Soat2 Sox15 Sprr1b Sprr2b Sprr2e Sprr2g Sprr2k Sqstm1 Srst Stard10 Stmn4 Stom Surf4 Syne4
Tax1bp1 Tbl3 Tff1 Tle5 Tmem129 Tmem259 Tnp1 Tpm3 Tpt1 Tssc4 Tuba1b Tubb5 Tulp1 Txn1 Txnrd3 Uba1 Ubap2 Ubb Ugdh Unc119 Unc93b1 Uqcrc2 Uqcrq Vav1 Xlr3b
Ybx1 Ypel3 Znhit1

Gene list: Mouse retina 3 months vs 16 months GDS2654 aging:66
Study: GDS2654
